LJP009 HA1E 24H-CGP-60474-0.37
Homo sapiens, Enrichr library LINCS L1000 Chem Pert

Set type: genes differentially expressed after treatment with a drug or compound
Resource: https://clue.io/

Up-regulated or higher (130):
- ADH1B (alcohol dehydrogenase 1B (class I), beta polypeptide)
- ADIPOQ (adiponectin, C1Q and collagen domain containing)
- ALDH5A1 (aldehyde dehydrogenase 5 family member A1)
- ALG8 (ALG8 alpha-1,3-glucosyltransferase)
- ANOS1 (anosmin 1)
- APLP2 (amyloid beta precursor like protein 2)
- ASAP2 (ArfGAP with SH3 domain, ankyrin repeat and PH domain 2)
- ASPN (asporin)
- BACE2 (beta-secretase 2)
- BBLN (bublin coiled coil protein)
- C2CD2L (C2CD2 like)
- CA11 (carbonic anhydrase 11 (inactive))
- CCL19 (C-C motif chemokine ligand 19)
- CCL5 (C-C motif chemokine ligand 5)
- CD3E (CD3 epsilon subunit of T-cell receptor complex)
- CEP70 (centrosomal protein 70)
- CFD (complement factor D)
- CFI (complement factor I)
- CKB (creatine kinase B)
- CLEC11A (C-type lectin domain containing 11A)
- CLNS1A (chloride nucleotide-sensitive channel 1A)
- CLU (clusterin)
- COL5A2 (collagen type V alpha 2 chain)
- CPD (carboxypeptidase D)
- CPM (carboxypeptidase M)
- CREG1 (cellular repressor of E1A stimulated genes 1)
- CRELD2 (CRELD disulfide isomerase 2)
- CRTAP (cartilage associated protein)
- CST3 (cystatin C)
- CXADR (CXADR cell adhesion molecule)
- CXCL8 (C-X-C motif chemokine ligand 8)
- CXCL9 (C-X-C motif chemokine ligand 9)
- DICER1 (dicer 1, ribonuclease III)
- DNPH1 (2'-deoxynucleoside 5'-phosphate N-hydrolase 1)
- EGR1 (early growth response 1)
- EIF4G3 (eukaryotic translation initiation factor 4 gamma 3)
- ENC1 (ectodermal-neural cortex 1)
- ENO2 (enolase 2)
- ESR1 (estrogen receptor 1)
- ETV1 (ETS variant transcription factor 1)
- F12 (coagulation factor XII)
- FBLN1 (fibulin 1)
- FEZ2 (fasciculation and elongation protein zeta 2)
- FGFR3 (fibroblast growth factor receptor 3)
- FKBP11 (FKBP prolyl isomerase 11)
- FLRT2 (fibronectin leucine rich transmembrane protein 2)
- G0S2 (G0/G1 switch 2)
- GHR (growth hormone receptor)
- GOLIM4 (golgi integral membrane protein 4)
- GPR37 (G protein-coupled receptor 37)
- GUCY1B1 (guanylate cyclase 1 soluble subunit beta 1)
- H1-2 (H1.2 linker histone, cluster member)
- H2BC12 (H2B clustered histone 12)
- H4C8 (H4 clustered histone 8)
- HIP1 (huntingtin interacting protein 1)
- HLA-DPB1 (major histocompatibility complex, class II, DP beta 1)
- HLA-DRA (major histocompatibility complex, class II, DR alpha)
- HSD11B1 (hydroxysteroid 11-beta dehydrogenase 1)
- HSPB8 (heat shock protein family B (small) member 8)
- IFI30 (IFI30 lysosomal thiol reductase)
- IKZF1 (IKAROS family zinc finger 1)
- IL6ST (interleukin 6 cytokine family signal transducer)
- IL7R (interleukin 7 receptor)
- ITK (IL2 inducible T cell kinase)
- KCNJ2 (potassium inwardly rectifying channel subfamily J member 2)
- KLF9 (KLF transcription factor 9)
- LAMP3 (lysosome associated membrane protein 3)
- LAPTM4B (lysosomal protein transmembrane 4 beta)
- LCN2 (lipocalin 2)
- LEF1 (lymphoid enhancer binding factor 1)
- LYZ (lysozyme)
- MAOA (monoamine oxidase A)
- MAPKAPK3 (MAPK activated protein kinase 3)
- MEF2C (myocyte enhancer factor 2C)
- MEIS1 (Meis homeobox 1)
- METRN (meteorin, glial cell differentiation regulator)
- MSX1 (msh homeobox 1)
- MXRA7 (matrix remodeling associated 7)
- NELL2 (neural EGFL like 2)
- NLRP2 (NLR family pyrin domain containing 2)
- NR4A2 (nuclear receptor subfamily 4 group A member 2)
- NRGN (neurogranin)
- OGFOD3 (2-oxoglutarate and iron dependent oxygenase domain containing 3)
- PCSK5 (proprotein convertase subtilisin/kexin type 5)
- PDK4 (pyruvate dehydrogenase kinase 4)
- PLAAT4 (phospholipase A and acyltransferase 4)
- PLIN1 (perilipin 1)
- PLS3 (plastin 3)
- PRF1 (perforin 1)
- PRKAR2B (protein kinase cAMP-dependent type II regulatory subunit beta)
- PRR7 (proline rich 7, synaptic)
- PSPH (phosphoserine phosphatase)
- PTPRC (protein tyrosine phosphatase receptor type C)
- RASGRP1 (RAS guanyl releasing protein 1)
- RBP4 (retinol binding protein 4)
- RHOBTB3 (Rho related BTB domain containing 3)
- RHOV (ras homolog family member V)
- ROBO1 (roundabout guidance receptor 1)
- RTN1 (reticulon 1)
- SCARB2 (scavenger receptor class B member 2)
- SCG2 (secretogranin II)
- SCPEP1 (serine carboxypeptidase 1)
- SELENOP (selenoprotein P)
- SERPINA1 (serpin family A member 1)
- SERPINF1 (serpin family F member 1)
- SERPINI1 (serpin family I member 1)
- SFRP4 (secreted frizzled related protein 4)
- SHTN1 (shootin 1)
- SLC1A3 (solute carrier family 1 member 3)
- SNAP25 (synaptosome associated protein 25)
- SOCS2 (suppressor of cytokine signaling 2)
- SORD (sorbitol dehydrogenase)
- SPARCL1 (SPARC like 1)
- SPON1 (spondin 1)
- STC1 (stanniocalcin 1)
- SYBU (syntabulin)
- TGFA (transforming growth factor alpha)
- TMEM158 (transmembrane protein 158)
- TNNT1 (troponin T1, slow skeletal type)
- TPD52 (tumor protein D52)
- TRAC (T cell receptor alpha constant)
- TRBC1 (T cell receptor beta constant 1)
- TRD (T cell receptor delta locus)
- TTC3 (tetratricopeptide repeat domain 3)
- TUSC3 (tumor suppressor candidate 3)
- TXNL4B (thioredoxin like 4B)
- TYROBP (transmembrane immune signaling adaptor TYROBP)
- XAF1 (XIAP associated factor 1)
- ZBTB35 (zinc finger and BTB domain containing 35)
- ZNF331 (zinc finger protein 331)

Down-regulated or lower (98):
EIF3F, MKI67, HEATR1, TSPYL5, CCNB2, SMAD7, ARL6IP1, PCP4, PSMG1, NUP62, DDX3Y, DLGAP5, PUF60, SRSF5, RAN, CD24, OPN3, BNIP3, ASPM, CRYAB, PLIN2, CDC20, ASCL1, SNRPB2, TXLNA,
SCAND1, CAPN6, TNFRSF11B, PTX3, MGP, GINS1, U2AF1, IDH3B, TP53, PROM1, KRT14, NOP56, PAX8, NRN1, SLC2A1, DNAJB1, PLK1, MARCKS, TUBB4B, KPNA2, SERPINB5, UBE2I, RAB33A, IVNS1ABP, RBPJ,
DNAJA1, PCNA, TIMM9, KIF14, TENT4A, GPSM2, CEACAM5, HSPA8, TUBB2A, HOXA10, SNRPB, EIF1AY, OXA1L, APEX1, KLK5, TMX4, TRIB3, H2AZ1, CXCL12, EEF1D, LTF, USP22, TUBB3, SPINK1, OXTR,
TRAPPC3, CENPF, TPM1, CDC25B, RNPS1, PPP3CA, AOPEP, CDC42EP3, CLTC, PFKP, NARF, CDK1, CCNA2, XBP1, TCN1, IDI1, MELK, UBE2C, HNRNPAB, FHL2, CLTA, SLC43A3, ATMIN
